Organism: Homo sapiens
Source: Harmonizome dataset Tahoe Therapeutics Tahoe 100M Perturbation Atlas
Set type: drug perturbation
Association: gene-drug perturbation associations by differential expression of gene following drug perturbation
Measurement: gene expression by RNA-seq

Increased expression (100):
- ZFAND3 (zinc finger AN1-type containing 3)
- ACSL3 (acyl-CoA synthetase long chain family member 3)
- WAC (WW domain containing adaptor with coiled-coil)
- SSBP2 (single stranded DNA binding protein 2)
- HMGB2 (high mobility group box 2)
- FNDC3B (fibronectin type III domain containing 3B)
- MYH9 (myosin heavy chain 9)
- ARHGEF12 (Rho guanine nucleotide exchange factor 12)
- KDM3A (lysine demethylase 3A)
- ARHGAP9 (Rho GTPase activating protein 9)
- SPTBN1 (spectrin beta, non-erythrocytic 1)
- HSPA5 (heat shock protein family A (Hsp70) member 5)
- UBA6 (ubiquitin like modifier activating enzyme 6)
- ZMAT3 (zinc finger matrin-type 3)
- KAT6A (lysine acetyltransferase 6A)
- YWHAG (tyrosine 3-monooxygenase/tryptophan 5-monooxygenase activation protein gamma)
- LPIN1 (lipin 1)
- DIP2C (DIP2 acetate--CoA ligase C (putative))
- UBXN7 (UBX domain protein 7)
- ASXL1 (ASXL transcriptional regulator 1)
- HSPA8 (heat shock protein family A (Hsp70) member 8)
- PIKFYVE (phosphoinositide kinase, FYVE-type zinc finger containing)
- UBQLN1 (ubiquilin 1)
- HNRNPU (heterogeneous nuclear ribonucleoprotein U)
- DYRK1A (dual specificity tyrosine phosphorylation regulated kinase 1A)
- DIDO1 (death inducer-obliterator 1)
- XPO1 (exportin 1)
- RNF145 (ring finger protein 145)
- USP9X (ubiquitin specific peptidase 9 X-linked)
- COL4A1 (collagen type IV alpha 1 chain)
- CCNY (cyclin Y)
- YWHAE (tyrosine 3-monooxygenase/tryptophan 5-monooxygenase activation protein epsilon)
- PTEN (phosphatase and tensin homolog)
- ETNK1 (ethanolamine kinase 1)
- LAMC1 (laminin subunit gamma 1)
- KIDINS220 (kinase D interacting substrate 220)
- DDR2 (discoidin domain receptor tyrosine kinase 2)
- EZR (ezrin)
- AMOTL1 (angiomotin like 1)
- AKT3 (AKT serine/threonine kinase 3)
- CASC3 (CASC3 exon junction complex subunit)
- GBE1 (1,4-alpha-glucan branching enzyme 1)
- PRKDC (protein kinase, DNA-activated, catalytic subunit)
- SMCHD1 (structural maintenance of chromosomes flexible hinge domain containing 1)
- QKI (QKI, KH domain containing RNA binding)
- ANO6 (anoctamin 6)
- RAD23B (RAD23 nucleotide excision repair protein B)
- NUP58 (nucleoporin 58)
- DDB1 (damage specific DNA binding protein 1)
- PPP2R2A (protein phosphatase 2 regulatory subunit Balpha)
- EVL (Enah/Vasp-like)
- CNOT4 (CCR4-NOT transcription complex subunit 4)
- TPST1 (tyrosylprotein sulfotransferase 1)
- CEP85L (centrosomal protein 85L)
- FRMD4A (FERM domain containing 4A)
- HIF1A (hypoxia inducible factor 1 subunit alpha)
- RANBP9 (RAN binding protein 9)
- GNB1 (G protein subunit beta 1)
- LGR5 (leucine rich repeat containing G protein-coupled receptor 5)
- EXT1 (exostosin glycosyltransferase 1)
- ATP13A3 (ATPase 13A3)
- ADGRG6 (adhesion G protein-coupled receptor G6)
- DNM1L (dynamin 1L)
- NAA25 (N-alpha-acetyltransferase 25, NatB auxiliary subunit)
- RIOK3 (RIO kinase 3)
- CRY1 (cryptochrome circadian regulator 1)
- CDK14 (cyclin dependent kinase 14)
- RBMS1 (RNA binding motif single stranded interacting protein 1)
- CPNE8 (copine 8)
- KIF13A (kinesin family member 13A)
- BRWD1 (bromodomain and WD repeat domain containing 1)
- MORF4L1 (mortality factor 4 like 1)
- BTAF1 (B-TFIID TATA-box binding protein associated factor 1)
- CDK17 (cyclin dependent kinase 17)
- UBE2G1 (ubiquitin conjugating enzyme E2 G1)
- EIF4B (eukaryotic translation initiation factor 4B)
- CTNNA1 (catenin alpha 1)
- NFE2L1 (NFE2 like bZIP transcription factor 1)
- PJA2 (praja ring finger ubiquitin ligase 2)
- MNAT1 (MNAT1 component of CDK activating kinase)
- SQLE (squalene epoxidase)
- AHR (aryl hydrocarbon receptor)
- ENAH (ENAH actin regulator)
- YY1AP1 (YY1 associated protein 1)
- NAMPT (nicotinamide phosphoribosyltransferase)
- G3BP1 (G3BP stress granule assembly factor 1)
- LRCH3 (leucine rich repeats and calponin homology domain containing 3)
- TFRC (transferrin receptor)
- TEAD1 (TEA domain transcription factor 1)
- DHX15 (DEAH-box helicase 15)
- CEP170 (centrosomal protein 170)
- ARHGDIA (Rho GDP dissociation inhibitor alpha)
- SDE2 (spliceosome associated SDE2)
- MYO6 (myosin VI)
- DIAPH3 (diaphanous related formin 3)
- ATL2 (atlastin GTPase 2)
- CLTC (clathrin heavy chain)
- TAX1BP1 (Tax1 binding protein 1)
- COPS2 (COP9 signalosome subunit 2)
- CKAP5 (cytoskeleton associated protein 5)

Decreased expression (100):
IGF2, DDX1, GAPDH, VIM, PTPRD, RPS6, PTMA, AKAP12, RPL19, RPL34, RPL23, TMSB10, TPT1, RPLP1, RPS3, RPS19, RPL35A, B2M, RPL37A, RPS27, NUCKS1, EIF1, FTL, KTN1, TBX2,
GNAS, HILPDA, RPS24, RPL27, PABPC1, RPL31, RPL12, RPS16, RPLP0, ACTG1, RPL38, RPL9, NFAT5, LRRFIP1, HAND2, CDH10, RPL30, NCAM2, LSAMP, P4HA1, SPARC, WDR45B, NDRG1, REV3L, TLE4,
MEIS2, S100A9, ASPH, RPL26, TCF7L2, TAF15, RPS25, PRRC2C, BPTF, RPL8, RPLP2, S100A6, SMYD3, RPL32, TRIO, RPL36, RPL35, H3-3B, RPL7, CSNK1A1, TOMM20, KHDRBS1, GOLGA4, RPL28, EEF2,
RPS14, PHF14, RPS17, MARCKS, WSB1, P4HB, FHIT, RAB7A, NREP, MYCN, TPI1, LUC7L3, PCDH9, NBR1, LDHB, IFI16, RPS29, AFMID, VEGFA, GATA3, EGR1, TAS2R14, NACA, NAP1L1, HSP90B1

Gene set: Bendamustine_CHP-212
Bendamustine perturbation in CHP-212 cell line (Tahoe Therapeutics)
